pergolide-7271
Homo sapiens, Harmonizome dataset CMAP Signatures of Differentially Expressed Genes for Small Molecules

Set type: small molecule perturbation
Association: gene-small molecule associations by differential expression of gene following small molecule perturbation
Measurement: gene expression by microarray

Increased expression (100):
C10orf88 KRT32 AMFR GATA3 CSPP1 TPMT ADCY6 SCYL2 PARD3 ZNF224 SLC37A4 NPIPB15 SF3B3 TOR1AIP1 MED7 DXO CASP1 TRIO SLC7A8 AKTIP CXCL3 BBS9 SETDB1 PRMT2 TNFSF10
KIF5C GM2A NCKAP1 MED28 C9orf40 PEX7 JAK2 ABHD2 APLP2 GK SERPINB3 PGPEP1 EGFR XIAP PHLDA3 DPY19L2P2 LRRC41 PDK3 SYT1 RDX LMAN1 STAT1 IKZF5 MCL1 ARHGAP26
GPC1 PRELID3A AFF1 DNAL4 VAMP2 JPT2 MBTPS2 GADD45B RRP1B BCL11A CA9 TXLNG CDC25A SLC14A1 OTULINL RUNX1-IT1 TLE4 NUMA1 IKZF1 PAFAH1B1 TBC1D8B CA11 TNFRSF25 LNPEP RBBP9
TRMT2A TTLL7 SFTPB CCNG2 KIDINS220 ITM2B UTRN GNL3L TRIM23 JRK PKNOX1 PTPN11 PIP5K1A CEP68 C1S LOC730101 SMARCD3 PHTF2 MAP3K9 OAS1 UBE2D1 APOC1 STC1 SRD5A3 PDGFRL

Decreased expression (99):
AFAP1, AHDC1, ANXA2P3, ARHGEF28, ATAD3A, ATF7IP2, ATP8B2, BAK1, C8ORF60, CAPN15, CASZ1, CCNA1, CCNE1, CCRL2, CHST11, CNGB3, CTAGE9, CYP27A1, DDX60, DET1, DHX57, DIP2A, DLL3, ERF, ERN2,
FAM53B, FBXO46, FGF2, FUZ, GATB, GMIP, GPATCH3, GRAMD4, HCFC2, HLX, HOXA4, HSPA2, INF2, KDM4D, KLF2, KRT15, LPAR4, LPAR6, LYPLA2P1, MACROD1, MED9, MFSD11, MFSD12, MXD3, MYLK,
NAG18, NME3, NRGN, NUBP2, OSBP2, PACSIN3, PARP12, PARP16, PDE8B, PIAS3, PRR3, PTPN9, RAB17, RAD51AP1, RFTN1, RPS6KA4, SAMD9, SH3BGR, SIX1, SLC12A8, SLC25A10, SLC29A2, SLC35C1, SNAPC2, SSNA1,
STIM1, TAB1, TAOK1, TESPA1, THOC6, TMEM132A, TMEM209, TMEM268, TNRC6B, TNS2, TOP6BL, TSKU, TUBA3C, USP27X, VPS35L, VWA1, WFS1, XPC, ZBTB39, ZBTB48, ZNF222, ZNF282, ZNF350, ZNF415
